Organism: Mus musculus
Source: Enrichr library Gene Perturbations from GEO
Set type: genes differentially expressed after knockdown, knockout, mutation or overexpression of the named gene
Resource: http://www.ncbi.nlm.nih.gov/geo/

Up-regulated or higher (275):
Akr1b1, Ubb-ps, Pacsin2, Nrp1, Fabp4, Serinc3, Loxl1, Gja1, 3000002C10Rik, S100a6, Apoe, Eno3, Atp10d, Vim, Nppb, Ankrd23, Col6a1, Hsp90aa1, Col4a2, Gapdh, Stard10, Lyve1, Paip2, Dnaja1, Pcolce,
Kif5b, Comt, Sgcb, Srp14, Hbb-b2, S100a11, Mybpc3, Tgm2, Prnp, Col3a1, Col6a2, Emp1, E430024C06RIK, Anxa1, Myoz2, Ivns1abp, Egr1, Rhoj, Chordc1, Cdh2, Msn, Gnb1, Atp5pb, Ncoa4-ps, Bdh1,
Rpl22l1, Mt2, Cd163, Malat1, Nudt4, Bsg, C1qa, 1200016E24RIK, Ppp1cc, Oxct1, Mrps17, Erdr1x, Col1a2, Ndufb6, Tesc, Ube2e1, Eif4a2, Tfb2m, Cd81, Cycs, Prdx1, Serping1, Mpc2, Selenop, H2bc4,
Cd34, Hnrnph2, Serpinh1, Fth1, Sln, Rpl17-ps9, Tnfrsf12a, Actc1, Ptges3, Ktn1, Pam16, Ap4s1, Hsp90ab1, Thrsp, B2m, Calr, Lyz1, Fstl1, Grsf1, Crip1, Colec11, Mt1, Dcn, Gng10, Ly6e,
Cryab, Col4a1, GM19558, Myl4, Sparc, Lmo7, Gm12481, Ugt1a10, Hsph1, Tpt1, Ackr3, Pln, Atp5f1b, 1200015M12Rik, C78339, C3, Gpx1, Ndufs8, Angptl4, Pdhx, Adipor2, Strip2, Csf1r, Limd1, Myh7,
Gm13363, Serf2, Klf10, Cox5a, 3930401B19Rik, Ifi211, C1qb, Atp6v1g1, Hba-a2, H1f2, Hspe1, Cxcl14, Vldlr, Txnip, Uqcrc2, Dsp, Cox6a2, Nexn, Ctla2a, Rpl32, C4b, Ifitm3, Strn3, Tmsb4x, Slc25a3,
Gda, Casq2, Tecrl, Lum, Srp54a, Cat, Cd36, Atp5mc3, Ankrd1, F2r, Hspa8, Psmd6, Tmem87a, Hspb7, Tmem230, Myl12a, Scp2, Hspd1, Gpx4, Actn2, Rbp7, Acta1, GM19420, Ctss, Pptc7,
Mdh1, Sptan1, Lyz2, Ift81, Atp1b1, Psmb7, Hspb1, Cfl1, Nckap1, Atp6v0c, Fkbp3, Cand2, Ckmt2, Bag3, Msrb1, Lmcd1, Tpm4, Uqcrb, Bgn, Ptgds, Mybphl, Tmem242, Rap1a, Lgals3, Mpc1,
Picalm, Eif5, Hsp90b1, Dpt, F13a1, Arpc2, Rcan1, Ccng1, Ccl6, Clic4, Glul, Ndrg4, Alad, Sorbs1, Myl1, Ddx19a, Ifitm2, Tnnt2, Vdac3, Hsd17b11, Psmc4, Ccl9, Ugp2, Cox18, Ly6a,
Lpin1, Prkar1a, Gm13430, Pdk4, Lmo2, Septin7, LOC100505088, Ttn, Nppa, Lpl, Ifi27l2a, Alpk3, Gm3150, Lgals1, Cfh, Abhd4, Unc45b, Igfbp5, Rnase4, C1qc, Taf9-ps, Gm4076, Sparcl1, Wfdc17, Eef1a1,
Ndufa12, Ppp1cb, LOC100503721, Gsto1, Cyc1, Pabpc1, Raph1, Actb, Zfp106, Eif1, Irs1, Pf4, Cct6a, Rcan2, Mgst1, Hbb-b1, Cacybp, Plin2, Myzap, Homer2, Postn, Rpl13a, Clu, Rpl39-ps1, Myl7

Down-regulated or lower (325):
2310022B05Rik 2700079J08Rik Acaa2 Acadl Acadm Acadvl Acat1 Aco2 Acot7 Acta2 Acyp2 Adh1 Adhfe1 Adipoq Adprhl1 Agtr1a Aldh1a1 Aldob Anapc13 Ano10 Aqp1 Asb11 Asb2 Atp5f1a Atp5f1e
Atp5me Atp5mf Atp5mj Atp5po BC094435 Bcam Bckdhb Bnip3 Bpifa1 Ca14 Capns1 Cav1 Cav3 Cd59a Cd74 Ces1d Chchd2 Cidea Cited2 Clk1 Cmbl Cops8 Coq7 Coq8a Corin
Cox14 Cox6a1 Cpt1b Cs Csrp2 Csrp3 Dazap2 Dbp Ddit4 Decr1 Depp1 Dgat2 Dhrs11 Dhrs7c Doc2g Drap1 Dusp1 Dynlt1a E030016H06Rik Ech1 Echs1 Eef1a2 Eif3f Ephx2 Etfa
Etfb Fam174b Fau Fh1 Fitm1 Fkbp4 Frmd5 Fsd2 Fxyd1 Gatd3a Gdpd3 Glrx5 Gm10221 Gm10269 Gm10335 Gm10709 Gm8225 Gmpr Got1 Got2 Gpcpd1 Grcc10 Gstk1 Gstp1 Gvin1
H2-Aa H2-Eb1 H2-K1 H3f3a H3f5 Hacd1 Hadh Hadha Hddc3 Herpud1 Hhatl Higd2a Hint1 Hk2 Hopx Hrc Hsd11b1 Hsd17b10 Hspb2 Ide Idh2 Idh3g Ier3 Ifi27 Il10rb
Immp1l Inmt Isca1 Iscu Itgb1bp2 Itm2c Ivd Klf2 Ldhb Lmod2 LOC100044627 LOC100503214 LOC630855 Ltbp4 Macrod1 Malsu1 Man2a2 Maob Map1lc3a Mapkapk5 Mcl1 Mcrip2 Mfn2 Mgst3 Micos10
Mid1ip1 Mkks Mlf1 Mmadhc Mrpl39 Mrps35 Psap Myh6 Myl9 Mylk3 Myom1 Myom2 Naca Nampt Ndufa1 Ndufa13 Ndufa2 Ndufa5 Ndufa6 Ndufa8 Ndufa9 Ndufaf1 Ndufb10 Ndufb11 Ndufb3
Ndufb7 Ndufc2 Ndufs2 Ndufs3 Ndufs5 Ndufs6 Ndufs7 Ndufv1 Neat1 Nfkbia Nudt3 Oat Oaz1-ps Obscn Ogdh Park7 Pcp4l1 Pdcd5 Pdha1 Pdhb Pdk2 Pebp1 Perp Pfkm Pgm5
Phpt1 Phyh Pigp Pik3ip1 Pink1 Plekhf1 Pomp Ppm1k Prdx3 Prxl2b Psenen Psma7 Psme1 Ptp4a3 Pttg1 Pxmp2 Tns1 Pygb Rabac1 Rack1 Rbm20 Reep5 Rhob Rnaset2a Rpl10
Rpl10a Rpl11 Rpl18 Rpl19 Rpl22 Rpl23 Rpl26 Rpl27a Rpl28 Rpl31-ps12 Rpl35 Rpl36 Rpl36a Rpl37a Rpl38 Rpl3l Rpl4 Rpl6 Rpl7a Rpl8 Rpl9 Rplp0 Rplp1 Rplp2 Rps10
Rps11 Rps14 Rps15 Rps17 Rps18-ps6 Rps19 Rps2 Rps21 Rps23 Rps27a Rps27rt Rps28 Rps29 Rps5 Rps6-ps4 Rps7 Rps9 Rsrp1 Rtraf Saraf Scarb2 Scd1 Scgb1a1 Sdha Sdhb
Sdhc Sdhd Sec61g Selenbp1 Selenow Sgca Sgk1 Shld1 Slc16a1 Slc25a11 Slc27a1 Slc2a4 Slc47a1 Smdt1 Smpdl3a Smyd2 Snrpn Suclg1 Sumo2 Swi5 Tagln Tcap Tcea3 Tcim Tef
Tgtp1 Timm17a Timm23 Timm8b Tle5 Tmem38a Tmod1 Tnnc1 Tnni3 Tsc22d3 Tspan13 Ttll1 Tuba4a Ubac1 Ubc Ube2s Ucp1 Ucp3 Uqcr11 Uqcrc1 Uqcrfs1 Uqcrh Vegfb Vti1b Yipf7

Set: Cav3 Deficiency mouse GSE10848 sample 585
Study: GSE10848
